ALG1
Homo sapiens, CM4AI KOLF21J CRISPRi Gene Perturbation Atlas, Harmonizome

Up-regulated genes (230):
TERF1, GPRIN2, DDX43, PON1, RPL3L, HSD11B2, TRIB3, ANGPTL8, WEE2, ZNF99, RPL37A, AMDHD1, PLGLB1, GFRA3, GPR26, BBS1, SCRT2, IRF4, GNGT2, NDUFAF4, ORM2, FXYD4, ELP4, RDH16, ZNF460,
PRSS21, SPEF2, CLCA4, KIF19, GJD2, SNAP25, POM121L2, PIH1D2, LRRC31, CHCHD4, TBPL2, TNNI1, ADAM29, PATE2, HIC1, OPRM1, MAJIN, PPM1J, ZNF575, TICAM1, PMP2, ATF5, INSL6, OAZ3, PNMA6F,
KXD1, CDC27, HAS1, SIAH3, ADH6, DOK2, GNG8, PSPH, MPV17L2, GTF2IRD1, GSTT4, RHCE, MINAR2, DPPA3, CDK2AP2, TNR, PDYN, ITGAE, STKLD1, PLCXD3, ADAMTSL5, FBXO6, TMEM191C, KLC1, SERPINE1,
LOC112694756, ASB9, ENPP5, STX11, FITM1, POU6F2, ADSS2, THNSL2, SOSTDC1, IFI35, AMER2, H3C1, MOGAT3, INSL3, LRRD1, PCDHB13, KCNK7, COL19A1, SPMIP9, TMEM40, ABTB2, SH2D4A, VXN, SPESP1, PLEKHN1,
CHCT1, EXOC6, VSIG1, HLA-DQB1, LMBRD1, ALPK2, EHD1, CMPK2, AZIN2, VN1R1, RGS4, LMX1A, PTPRR, OXLD1, MAD2L2, SNAI2, GJA5, TREML1, C1QTNF12, MDFIC2, HKDC1, SPHKAP, BAHCC1, TDRP, DNAJC12,
FGF7, AKR1B15, MYL10, ZNF492, UCHL3, KIF1B, KHDC3L, MSR1, LYPD5, HES6, SAXO3, TAF9B, CKAP4, FAM78A, CLEC14A, ZNF616, CXCL13, PAX7, MANSC4, IHO1, PTH1R, SEC14L2, CRX, CFAP47, CSNK2A3,
KLHL35, FBXO40, CPOX, TSTD2, GOLGA6L7, ADAP1, GABRD, ADCY1, GPR143, JAML, NMBR, FOXR1, YIPF5, HAMP, AKR1C4, CCDC68, PCDHGB2, POTEE, FAM107A, ANGPTL3, KNG1, JSRP1, TSPAN9, GABRA6, SAMD5,
NOTCH4, SMIM38, ITGB5, NMUR1, C11orf86, ASCL3, SARAF, TRPC7, CDH15, SERPIND1, LGALS7B, TPTE, NAPSA, MEFV, SVOP, KLK10, PSORS1C1, NMU, GOLGA8H, TMEM81, PRM1, MRLN, ATXN1, TP53INP1, COL15A1,
MAP3K19, PHF24, SLITRK3, ABCA10, NR4A3, BEST1, GLB1L, VAV1, FAM181B, LRP6, PITX2, DAND5, OR2F1, MAGEA4, RHBG, CLP1, SH2D7, APOB, GAD1, TSPAN19, LRRTM2, CAMK2A, OR11H4, RIMBP2, CIST1,
UNC93A, ARMCX3, TCF24, ZFP92, HOMER2
